Gene set: LJP006 A375 24H-GSK-2126458-0.37
Species: Homo sapiens
Database: Enrichr library LINCS L1000 Chem Pert
Set type: genes differentially expressed after treatment with a drug or compound
Resource: https://clue.io/

Up-regulated or higher (162):
AHNAK2, ANKRD10, ANXA4, APOD, ASAH1, ATP9A, ATRX, BACE2, BCL3, BEX4, BHLHE41, CAMK2N1, CAMLG, CAPN3, CAST, CBLB, CCN3, CCNB1IP1, CCPG1, CD55, CDIPT, CEBPB, CELF2, COL14A1, COMP,
CPQ, CREBL2, CSGALNACT1, CSNK2A2, CTSK, CYFIP2, DALRD3, DARS1, DCLK1, DCT, DDIT3, DES, DIAPH2, DNAJB2, EFNA1, EPHA3, EPS8, ERBB3, ETV1, FOXO4, GAB2, GCNT3, GOLGA8A, GOLGA8H, GPNMB,
GPR137B, GSN, GULP1, H2AC6, H2BC5, HBP1, HIGD2A, HLA-DPA1, HLA-DPB1, HLA-DRA, HLA-E, ICAM1, IDS, IGBP1, IGF2R, IGFBP6, IMPDH2, IRS1, IRS2, ISG20, ITPR3, KDM5B, KLF5, KLHL21, LCN2,
LEF1, LETMD1, LGALS3BP, LGR5, LXN, MAF, MAFF, MAGEA3, MAGEA6, MET, MGAT4B, MIA, MTUS1, MVP, MXI1, MZF1, NEAT1, NOP53, NPC1, NPIPA1, NR4A2, NRN1, NT5E, NUPR1, OGT,
OPTN, ORAI3, OSBPL10, PABPC4, PARVA, PBXIP1, PDZRN3, PIK3IP1, PKD1P1, PLA2G2A, PLCB4, PLEKHA5, PNRC1, POLD4, PRUNE2, PSD3, PYCARD, PYGB, QARS, RETREG1, RHOV, RPL28, RPL31, RRAGC, RRAGD,
RSL1D1, RSRP1, SAT1, SDCBP, SEMA3C, SERPINE2, SERPINF1, SKIC3, SLC16A4, SLC16A6, SLC35E2B, SLC67A1, SLC6A15, SNHG32, SNX1, SOD2, SPAG9, SPATA20, SPG11, SQSTM1, SSPN, ST6GALNAC2, STX1A, SULT1C2, TCN1,
TCTA, TFPI2, TPP1, TRIB2, TRIM2, TSC22D3, TSPAN31, VAT1, VPS13C, VPS51, WDR45, ZNF277

Down-regulated or lower (210):
GINS4, RAD21, NRGN, CASP2, BUB1B, SDF2L1, TYMS, BUB1, SPAG5, EXOSC9, S100A2, SRSF3, SNRPB, CENPA, RNASEH2A, SEPHS1, RAD51, SLC16A3, SHCBP1, CENPU, RAD54B, TRIP13, CLU, EZH2, CHAF1A,
CIT, TACSTD2, MT1E, CDC42, CDC45, CYB5A, CEP55, NEIL3, SUV39H1, DSCC1, ASPM, RANBP1, MCM10, TTK, ESPL1, LSM4, GINS1, GMNN, SFN, ATAD2, ACAT2, SMC2, CDCA8, E2F8, CCNE2,
NEK2, CDK1, ITGAE, CRABP2, RAD51C, CTNNAL1, HMGCS1, MCAM, PODXL, NCAPH, TOP2A, S100A8, CDKN3, GINS2, MELK, FANCI, NUDT1, KIF4A, FKBP5, KIF23, EFHD1, CHEK2, PEA15, SPC25, MAD2L1,
RFC2, NCAPG2, RGS2, RAD54L, TPX2, NCAPG, TMSB15A, KIF14, TACC3, HAT1, UFD1, CENPF, HELLS, PDAP1, MCM6, SRGN, TMPO, MYBL2, AURKB, CENPM, ERH, RPA2, MCM7, RRM2, KRT19,
KRT5, RFC4, MCM4, MCM2, MIS18A, POLE2, SIVA1, KPNA2, LBR, H2AX, GTSE1, ORC6, SKP2, AURKA, MCM3, CCNF, TUBG1, HSPA1A, CDC25A, DHFR, HMGB3, UBE2S, RFC3, KIF18B, POLA2,
PARP2, HMGB2, PGAM1, MKI67, BIRC5, RPA3, ECT2, KIF20A, TFRC, AKR7A2, PSRC1, HJURP, LMNB1, DNA2, SRSF7, NUSAP1, ALDH1A2, ANP32E, BLM, LIG1, DLGAP5, CDC7, KIF15, S100A9, PBK,
ZWINT, U2AF1, H4C3, POP7, NXN, LMNB2, GJA1, SNRNP25, KIFC1, AK4, RFC5, CDCA3, HILPDA, ALDOC, STMN1, HMGB1, TF, CCNA2, CSTA, PCNA, EXO1, GCLM, FABP5, DTL, DBF4,
FOXM1, KIF11, TUBB6, MNDA, BRCA1, RAD51AP1, TIPIN, OIP5, ASF1B, TK1, FBXO5, HSPA14, CDC6, CDC20, YKT6, APOBEC3B, TRA2B, WT1, CKS1B, TUBB, VRK1, TIMELESS, CSRP2, CENPE, CCND3,
FEN1, PLK4, PCLAF, KCTD12, HSPA2, FIRRM, EBP, PRPS1, UBE2C, MCM5
